CPC014 HEPG2 6H-gr-103-10.0
Homo sapiens, Enrichr library LINCS L1000 Chem Pert

Set type: genes differentially expressed after treatment with a drug or compound
Resource: https://clue.io/

Up-regulated or higher (11):
ASRGL1 CCDC59 DHDDS SLC5A6 C11orf71 TIPARP C5 ADRA2A DKK3 CEP72 ADRA2B

Down-regulated or lower (8):
EED KCNA2 MOG P2RY13 PLEKHH3 PRR5 SNHG20 TGFBR2
